GSE125153_2_v_3_bcl3_mouse
Mus musculus (genes given as human orthologs), Harmonizome dataset RummaGEO Gene Perturbation Signatures

day 3 wt strain c57bl/6j wild type osteoblast differentiation time days 50 î¼g/ml l ascorbic acid & 2 mm î² glycerophospate neonatal calvarial osteoblasts vs day 3 bcl3âx88x92/âx88x92 strain c57bl/6j bcl3 knockout osteoblast differentiation time days 50 î¼g/ml l ascorbic acid & 2 mm î² glycerophospate neonatal calvarial osteoblasts (RummaGEO, )

Study: GSE125153
Link: https://rummageo.com/term-search?q=GSE125153
Set type: gene perturbation
Association: gene-gene perturbation associations by differential expression of genes across RNA-seq samples from NCBI GEO
Measurement: gene expression by RNA-seq

Increased expression (174):
SFRP1 PLVAP PI15 LRRN4CL APOC1 HOXD9 CLEC2L PCSK5 BRINP1 ACTN3 ECHDC3 DEPTOR CYS1 HOXD4 IL17D MAOB RAB27A LPL RALYL FRAS1 ANGPTL4 SERPING1 PYGB FZD4 NAGLU
HMGCS2 APOE PPARGC1A LRRN3 OSR2 NPNT GALM PRR16 AMIGO2 SMIM1 SEL1L3 LGI2 SLC5A6 ROBO2 EDNRB PDE11A HEPH NRTN WNT16 RSPO2 TMEM44 FAM43A SFRP4 MPG SSC5D
EMID1 ZFP14 RTN2 SLC1A3 DLK1 PPP1R3D CTNNA2 STARD8 SCARA5 TCN2 CFB HOXD8 KCNT1 C1QTNF7 DPEP1 MGST1 SMOC1 MTCL3 SEMA3D SORT1 PROKR1 ARHGAP20 ANGPTL1 HS6ST1 ST3GAL1
CARD14 IRX3 FGF18 TGFB2 AGTR2 POU6F1 GAS1 SMPD3 DRAXIN DPT VEGFD PENK SNAI2 PLPP3 SUSD2 LINGO1 RNF157 DAPK1 LBP EFCAB7 NEUROD4 CHST8 KCNE4 VSTM2A DPYD
CCN3 LVRN EDN1 RERG ACVRL1 TWIST1 NPR3 SLC7A2 TEK NDNF NTRK2 CLU KIAA0753 KLHL29 CHRDL1 BMX CD248 PRICKLE1 NRXN1 TMEM178A RNASE1 BMF MAMDC2 PODXL2 RSPO3
SNCAIP PIK3IP1 CA3 PRLR EBF1 ACE CPQ GRIK1 PPARG MMP11 GPM6A ENPEP CYGB ID4 ATP6V1C2 COL26A1 OAZ2 SRPX2 FXYD1 SCARA3 SLC67A1 SCG2 EGFL6 SELENOP CLEC3B
S1PR3 GASK1A SLC35G1 ANGPT2 PRSS12 GUCY1A1 MEOX2 SLC5A3 CEBPA SCN2B ECRG4 SFRP2 NREP HTRA3 AVPR1A SLC30A3 ENTPD3 BLACAT1 STEAP4 ADH1C ALPL CPXM1 SMPDL3A TMEM86A

Decreased expression (149):
AACS, ACOD1, ACSL4, ACTG1, ACTG2, ACTN4, ACTR2, ACTR3, ADAMTSL3, ADCY7, AGGF1, AKAP12, ALOX5, AMPH, ANKH, ANKS1B, ANLN, ARHGAP10, AURKA, BTAF1, CAPNS2, CAV2, CCNA2, CCNB1, CDC20,
CDC6, CDCA2, CH25H, CHN1, CKAP2L, CLEC5A, COL4A1, CORO1C, CRLF1, CS, CSRP1, CTSD, CX3CR1, CYBB, CYP51A1, DCK, DEPDC1, DTL, EDIL3, EMP2, EPB41L4A, ERFE, FADS2, FIGNL1, GARS1,
GEN1, GJB2, GLIPR2, GPR84, GPRC5A, HERC3, HID1, HMGCR, HSD17B7, HSP90B1, HSPA5, IDE, IDI1, IFRD1, INCENP, INHBA, KIF11, KIF23, KIF4A, KLC3, KPNA2, LBR, LMAN1L, LPCAT2, LRRC15,
LRRC59, LSS, LTBP1, MACIR, MASP1, MASTL, MBOAT1, MCM2, MCM5, MCM6, ME1, MELK, MKI67, MSN, MSX2, MX1, MYBL2, MYH11, MYH9, NCAM1, NIPAL4, NUF2, NUP107, PDGFC, PFKP,
PKM, PKP1, PLK1, PRC1, PRKG2, PSTPIP1, PTPRN, RACGAP1, RDH11, REL, RRM1, RRM2, SACK1D, SAMD9L, SATB2, SC5D, SEMA3A, SEMA3E, SKIL, SLAMF9, SLC16A11, SLCO2B1, SNCA, SPATA13, SPDL1,
SPON1, SPP1, STBD1, STK38L, TES, TGFBI, TMEM123, TMPO, TNRC18, TOP2A, TPD52, TPM4, TPX2, TRAF3IP3, TRPV2, TUBB6, UBASH3B, UCK2, USP15, WDR1, XKR5, ZDHHC2, ZNF367, ZNF526
